Organism: Homo sapiens
Source: Enrichr library LINCS L1000 Chem Pert
Set type: genes differentially expressed after treatment with a drug or compound
Resource: https://clue.io/

Up-regulated or higher (49):
- ERAP1 (endoplasmic reticulum aminopeptidase 1)
- CCNI (cyclin I)
- NR2F6 (nuclear receptor subfamily 2 group F member 6)
- PTPRF (protein tyrosine phosphatase receptor type F)
- ARHGDIA (Rho GDP dissociation inhibitor alpha)
- CHI3L1 (chitinase 3 like 1)
- FAM149B1 (family with sequence similarity 149 member B1)
- EMC7 (ER membrane protein complex subunit 7)
- RMC1 (regulator of MON1-CCZ1)
- HSPA13 (heat shock protein family A (Hsp70) member 13)
- ZNF813 (zinc finger protein 813)
- ALDH1L1 (aldehyde dehydrogenase 1 family member L1)
- KCNJ12 (potassium inwardly rectifying channel subfamily J member 12)
- RARB (retinoic acid receptor beta)
- PYY (peptide YY)
- GTPBP8 (GTP binding protein 8)
- APOOL (apolipoprotein O like)
- PMPCA (peptidase, mitochondrial processing subunit alpha)
- HEMK1 (HemK methyltransferase 1, mitochondrial release factors N(5)-glutamine)
- ST3GAL6 (ST3 beta-galactoside alpha-2,3-sialyltransferase 6)
- AP2B1 (adaptor related protein complex 2 subunit beta 1)
- ZNF287 (zinc finger protein 287)
- ATP9A (ATPase phospholipid transporting 9A)
- CDS2 (CDP-diacylglycerol synthase 2)
- ITGB3 (integrin subunit beta 3)
- PNLIPRP2 (pancreatic lipase related protein 2 (gene/pseudogene))
- DPT (dermatopontin)
- CASKIN2 (CASK interacting protein 2)
- CDK13 (cyclin dependent kinase 13)
- STK10 (serine/threonine kinase 10)
- B3GNT1
- ARIH1 (ariadne RBR E3 ubiquitin protein ligase 1)
- HNRNPDL (heterogeneous nuclear ribonucleoprotein D like)
- BABAM2 (BRISC and BRCA1 A complex member 2)
- ASF1B (anti-silencing function 1B histone chaperone)
- APOE (apolipoprotein E)
- NXT1 (nuclear transport factor 2 like export factor 1)
- ZNF814 (zinc finger protein 814)
- ARID5B (AT-rich interaction domain 5B)
- EPRS1 (glutamyl-prolyl-tRNA synthetase 1)
- BAD (BCL2 associated agonist of cell death)
- GP9 (glycoprotein IX platelet)
- RAB11FIP2 (RAB11 family interacting protein 2)
- GGT1 (gamma-glutamyltransferase 1)
- B4GALNT1 (beta-1,4-N-acetyl-galactosaminyltransferase 1)
- P4HA2 (prolyl 4-hydroxylase subunit alpha 2)
- ASB6 (ankyrin repeat and SOCS box containing 6)
- BNC2 (basonuclin zinc finger protein 2)
- GNAI3 (G protein subunit alpha i3)

Down-regulated or lower (19):
BMAL1, CDC16, CHRNA4, CHRNG, DDX28, GMFB, HMOX1, HUS1, IKBKE, IQGAP1, MLEC, NUP133, PHKA1, PIGB, PIN1, SPDL1, TBC1D1, TM4SF1, TOX4

Gene set: CPC013 SKB 24H-s1452-10.0
